# LJP006 A549 24H-A443654-1.11

Organism: Homo sapiens
Source: Enrichr library LINCS L1000 Chem Pert
Set type: genes differentially expressed after treatment with a drug or compound
Resource: https://clue.io/

Up-regulated or higher (150):
TNFSF4 EGFR ADCY1 ARHGEF7 SERPINB2 IDO1 PBX3 PTCH1 COL15A1 RNASE2 CDK5R1 RLF ITGA7 SLC30A1 LAMC2 CCL8 PABPC4 PTGER4 HOMER3 EREG IL17RB DUSP14 GOLGA8H SATB1 GNA13
RIPK2 TENT5A YY1 SESN1 GRAMD2B RTN1 MXRA5 RPL31 ZNF264 GAD1 MUC16 DACT1 SUV39H1 NISCH PDZD2 ARAP2 H2BC5 RSL1D1 SCGB2A2 ZBTB18 RSBN1 JAM2 ZNF34 ZCCHC2 PANX1
CCNB1IP1 CCN3 PELI2 AZIN1 ALB PMAIP1 DDX3Y SLC1A3 CYBRD1 SPOCK1 TSKU CHERP RNMT SFN GPR88 GSTM3 ABHD4 BAG5 PLAT PHLPP1 PIK3R1 PDE2A PTPRZ1 CCND2 GPR183
SIRT1 CAMLG PGRMC2 ZNF211 ZNF91 AREG GLUL SMG8 CXCL9 SPRY2 TMT1A LY6E MAFB WEE1 SFRP1 GATA3 S100A2 BEX4 SAMD4A EXOSC4 ZNF468 PLEKHF2 ALDOC TCERG1 GPM6B
FJX1 TMEM164 GAS7 SYBU KLK5 ALDH3B2 GATA2 RALGDS ANKRD10 EXPH5 TMPRSS3 NTRK2 PLA2G15 TSPAN7 RNF144A RAB38 PLAAT4 NCOA2 HHEX YTHDF1 H2BC12 GAL BST2 H2BC12L PAK6
MXI1 GCLC GALNT3 TF KCNAB1 DR1 CDC50B OLFML2A GADD45A RPL28 KRT23 MT1E EIF4B ASPN DNAJC6 CELF2 POSTN RNASE3 H1-2 PLK2 PRR7 DUSP7 CLDN8 MPPED2 PCDH7

Down-regulated or lower (137):
MAGEA3, NR2F1, ALDH2, CDC25B, ME2, B9D1, LAMP3, ZWILCH, CYB5A, NEFH, CYCS, STAMBP, ARSL, ITGB3BP, SRGN, TXNDC9, CD55, DCN, AKR1C1, CA12, CEP15, AKR1C3, ANXA7, GOT1, IGFBP6,
GTF2A2, NTS, CEMIP, TPM4, TSEN2, TM4SF1, ALCAM, STXBP1, CCNA2, NUP88, KCNJ15, RGS2, CD24, IGFBP4, BAG2, TFPI, ALDH1A1, MSMB, ODC1, SELENBP1, GATA6, DPYSL2, FGG, MAP7, ADAM10,
FGB, TMEM47, ASNS, VCP, TPM1, AK1, CLDN3, BICC1, NIT2, HDDC2, SKIC8, HAS2, FGA, CEACAM6, IL1R1, COL1A2, PNKP, CCN2, ETS2, P3H2, ANXA4, FLRT3, GNE, POLR2I, ALDH3A2,
NRP1, PLPP2, ECT2, CRYZ, BCAT2, CEP55, FKBP14, GNG11, SMAGP, HPGD, HPCAL1, PDXK, ABCC4, TPM2, IMPA2, COL6A3, SLC47A1, MSH2, RHOB, DYNLT1, PDGFRA, SOSTDC1, PSMD8, SUCLG1, HMGCS1,
AURKA, IGFBP2, PBK, AOPEP, CYB5R2, ALDH1A2, LTF, SPARC, TUBA1A, AKR1C2, AQP3, UQCRC2, DLD, SFTPD, PAPSS2, NQO2, NNMT, MTRR, LBR, FXYD2, TPRKB, PTGDS, SEMA3C, PSMG1, ALOX5,
CMAHP, COL3A1, CALR, LPXN, INA, CACNA2D2, KPNB1, PIK3C2B, IFT57, SLC16A4, MAGEA6, GALE
